Organism: Homo sapiens
Source: Harmonizome dataset LINCS L1000 CMAP Chemical Perturbation Consensus Signatures
Set type: small molecule perturbation
Association: gene-small molecule associations by differential expression of gene following small molecule perturbation
Measurement: gene expression by L1000 assay

Increased expression (11):
GBX1, FGFR2, STAT5B, OASL, PRAMEF12, TRAT1, ARAP2, CDC20, SHB, PRAMEF11, GARRE1

Decreased expression (12):
GNAI1, COG2, XIC, RAB11A, TBC1D9B, FBXO11, CTNNA2, ANKRD26, CDH12, RAB11FIP2, FABP6, SEZ6L2

Gene set: BRD-K55467482
